CRCGN015_MCF10A_48H:F05
Homo sapiens, Harmonizome dataset Carcinogenome Chemical Perturbation Carcinogenicity Signatures

BRD-K63993117 34.16 um perturbation at 48 h in MCF10A (Carcinogenome)

Set type: small molecule perturbation
Association: gene-small molecule perturbation associations by differential expression of gene following small molecule perturbation
Measurement: gene expression by L1000 assay

Increased expression (5):
- AXIN1 (axin 1)
- BAX (BCL2 associated X, apoptosis regulator)
- KIF5C (kinesin family member 5C)
- CRKL (CRK like proto-oncogene, adaptor protein)
- FPGS (folylpolyglutamate synthase)

Decreased expression (11):
- VIM (vimentin)
- GNAS (GNAS complex locus)
- S100A8 (S100 calcium binding protein A8)
- LDHB (lactate dehydrogenase B)
- RPLP2 (ribosomal protein lateral stalk subunit P2)
- EGFL6 (EGF like domain multiple 6)
- SCYL3 (SCY1 like pseudokinase 3)
- ATP5F1E (ATP synthase F1 subunit epsilon)
- CIAPIN1 (cytokine induced apoptosis inhibitor 1)
- ECH1 (enoyl-CoA hydratase 1)
- FBXO34 (F-box protein 34)
